Organism: Homo sapiens
Source: Harmonizome dataset LINCS L1000 CMAP Chemical Perturbation Consensus Signatures
Set type: small molecule perturbation
Association: gene-small molecule associations by differential expression of gene following small molecule perturbation
Measurement: gene expression by L1000 assay

Increased expression (187):
KCNK1, LSM6, NPAT, MON2, BARD1, MAD2L1BP, SECISBP2L, SOBP, KCTD9, GARRE1, SLC38A6, TTC33, NKTR, PANK2, IMPA1, JMJD1C, SGPL1, EED, MMD, DMTF1, ZFYVE26, GPR137B, VEZF1, PKN2, KYAT3,
PPP2R5C, SHOC2, UNC45A, PHTF2, WIF1, COL14A1, SIAH1, NAP1L3, CADM1, NAB1, RALGAPA1, IFT25, C1D, NUDT4, DSG2, BDH2, PEX11B, TSG101, PLCL2, MBD1, LSM5, SUPT7L, VPS54, ASCC1, PTS,
SNRPG, BLTP3B, UNC50, LYRM1, PIGN, CTSK, DST, LUC7L2, ZNF267, RAB5A, ENTPD4, SNRNP27, ZFYVE16, STAG1, SNW1, AMPH, DCLRE1C, HMG20A, VBP1, DPY19L4, MBNL1, PBK, R3HDM2, PIP4K2C, EGR2,
DICER1, TGFB3, GAREM1, OSBPL9, SECISBP2, IGF1, POLA1, PLIN4, MRE11, HIF1A, CEP192, PHF20L1, CCDC181, SEC11A, NUP107, MATN2, CCT6B, PTPN2, NEK7, LPGAT1, ADGRG2, ZCCHC24, RMI1, KIN, BRAF,
DCTN6, FAM111A, SLC19A2, OLFML2B, PSMG2, DECR1, MFAP1, GNG10, ADAMTS5, ATP6V1B2, IRS1, PROS1, LEMD3, FAS, MRTFB, ARID4A, NUP93, PMPCB, TMEM33, BCL10, CRYBG3, PRPSAP2, PRDM10, BLTP1, AKT1,
UBE2V2, TIA1, AGA, SLC30A9, PIGB, ZFAND6, SIRT1, GREB1, ZFAND1, MBIP, VCPKMT, BBIP1, TRAK2, APOO, LSM8, DMAC2L, BMAL1, BTAF1, CMTM6, PFDN4, GCC2, CDH2, GYG2, ATAD2B, SLC6A2,
KIFBP, GALNT1, RCOR3, PRKD1, CIRBP, TFEC, NT5C2, GOSR1, SP2, STXBP3, IL1R1, ARFGEF2, C1S, MLANA, ANK2, ASXL2, DUSP12, SHLD2, USP6NL, RDH11, CDS2, CH25H, DCUN1D1, UBE2D1, TRIM33,
CUZD1, ZWINT, CHMP2B, MAGEL2, NCOA1, ZDHHC17, SNX4, RHOQ, ACTR6, NPY5R, FBXO21, COQ10B

Decreased expression (276):
SLC16A3, ARHGEF16, TLN1, AKT2, YWHAE, FKBP8, EHBP1L1, ARHGEF28, EPB41, RAC2, CBLC, PPDPF, E2F4, ABCB8, CNOT3, SSBP3, CDC37, ERN1, LLGL1, MBD3, SIGIRR, PTMS, ZNF74, COPE, DNM2,
BCAS4, SH3GLB2, GAS6, WDR74, ATP5F1D, UCP1, CNN2, SLC2A4RG, RFX1, MYBPH, HSF1, NFKB2, DOK3, PPFIA4, ADISSP, PRKCSH, PIK3R5, LMTK2, TOMM40, TMEM259, SLC4A3, NCLN, FBXL6, PIK3R2, BSG,
SRPK3, EPB41L4A, ALX3, TOP3B, RNF208, NCR3, VASP, USP5, CADM4, PSD4, DGKZ, RAD23A, TEF, HSF4, DEFA6, TP73, COL4A2, PIH1D1, PFDN6, STX10, EIF5A, PDLIM7, VWA1, TRIM46, ST6GALNAC4,
APOBR, KLF15, SGSM3, ANAPC2, DDX41, RXFP3, ECE1, PTPA, WDR46, OSM, DDX49, TGFB1, POLD1, TRMT1, SIGLEC9, MPST, CD37, PTPRJ, OGDH, QTRT1, NTN1, PIEZO1, GADD45GIP1, GPR31, CRYGA,
TRABD, BAD, HRAS, CSDC2, KHK, RHBDL1, MCAT, PPAN, ETV2, ADAMTS7, FOXH1, GHRH, SLC9A3, RFNG, GTF2F2, ZP2, GFOD2, CDC42EP1, PRKAR1B, TNFSF15, BTBD2, MTSS2, PES1, EIF4EBP1, TRMT2A,
KCNC1, KANK1, MYO9B, DNAJB5, HOMER3, TRPM6, FLI1, SEC14L2, MAPK11, INPP5D, SIPA1, BARX1, CPLANE2, CIZ1, ARMC7, PSG9, PTOV1, P2RX6, TLE5, SMARCB1, TAB1, CASS4, SLC15A3, P2RY2, GNB2,
PRKAG2, ADAP1, DOHH, AIRE, N4BP3, SSNA1, ZNF787, RHBDF2, PRR14, MAST1, NOC2L, ATP8B2, ART1, CNNM1, ZNHIT2, HTR6, GAST, HSPB1, CDC34, EDF1, IRF2BP1, SLC25A22, ACTN1, KRT32, GPRC5D,
ACADVL, OR10H2, GPR50, DGKQ, LRRC37A4P, LIMD2, MRPS34, GABRA6, NAA80, MYL9, TOR4A, TSHR, OTUB1, LONP1, GPC1, CABP2, PYCARD, TBX4, OSBPL7, PREB, RAC3, ATAD3A, ZNF428, BCL11A, TADA3,
B3GALT1, MAPRE3, MAP2K2, ITGB7, RGS19, MARK2, DEAF1, TACR2, TIMM44, COL8A1, SCRT1, DDX31, MED15, AKAP17A, CA5BP1, RIN3, P4HB, PFKL, KIAA1614, CLTB, ADRA2B, LY9, UGGT1, RASGRP2, RNASE2,
PAFAH2, CAPN15, TNFRSF10D, GJB4, HLA-C, SZRD1, TNR, KCNA3, ADAM5, SGTA, RAB25, CSF3R, SPEG, CAPG, SHC1, ASIC3, GRIN2C, DNAJC11, ANGPTL4, MAPKAP1, GRK2, ARHGDIA, GIPC1, MYO1C, OGFR,
GNB1L, CAV1, PGM5, TPM2, RANGAP1, CDK9, FSHR, PIGR, ADRM1, MECR, GPR132, KREMEN2, FSTL3, CACTIN, PML, GATAD2A, POU2F3, ZNF702P, HTR3B, LRP5, KCNMA1, SLC47A1, PLEKHG6, DBP, RAB3D,
POLR2L

Set: BRD-K43820045
